Organism: Homo sapiens
Source: Enrichr library LINCS L1000 CRISPR KO Consensus Sigs
Set type: genes differentially expressed after knockdown, knockout, mutation or overexpression of the named gene
Resource: https://maayanlab.cloud/sigcom-lincs/#/Download

Up-regulated or higher (242):
ABHD2, ABLIM1, ADAM10, AEBP1, AGR2, AKAP1, AKAP12, AKAP13, AKAP9, ALDH1A1, ALDH1A3, ALDH3A2, ALOX5AP, APBB2, APOC1, APOD, AQP3, ARG2, ARHGAP25, ARHGEF3, ARPC1B, ARPP21, ASNS, AUTS2, AZGP1,
AZIN1, BACE2, BACH2, BAG3, BOP1, BTG2, CA11, CALML3, CAST, CCDC186, CCN2, CCND2, CD320, CD34, CD3D, CD44, CD74, CD9, CDH2, CEACAM1, CEACAM5, CEBPG, CGGBP1, CHMP4A, CHN2,
CIRBP, CLIP3, COBLL1, COCH, CORO1A, CRABP2, CTSB, CXCL13, CXCL9, CYFIP2, DACH1, DLK1, DMAC2, DSP, DUSP2, EGFR, EGR1, EGR3, EIF2AK3, EIF3A, EIF5, EMX2, EREG, ERP29, ESRP1,
ETS1, FABP5, FGFR1, FGFR4, FGG, FKBP11, FOSB, FOXK2, FUT1, FXR1, GAB2, GABPB1, GASK1B, GBP2, GINS2, GLUL, GNPTAB, GOLIM4, GOLT1B, GPD1L, GPI, GSK3B, GTF3A, GZMB, HIPK3,
HIRA, HOMER2, HSP90B1, IL1B, IL6ST, ISG20, IVNS1ABP, KDM5A, KHDRBS3, KLHL24, KRT5, KRT7, KRT81, LANCL2, LDLRAD4, LRP4, LYRM4, MALL, MAP7, MBNL2, MEF2A, METTL1, MFSD6, MGP, MRPL12,
MRPS7, MXRA7, MYDGF, MZB1, NAPG, NARF, NBEA, NCBP2, NCOR1, NDC1, NEDD9, NES, NME1, NOP53, NOP56, NR1H2, NSG1, NUCB2, ODC1, OGFOD3, PADI3, PCNA, PDE8B, PDGFA, PDIA3,
PDIA6, PDLIM3, PGC, PLAAT1, PLCB4, PLCE1, PLXDC1, PLXNA2, PMM2, POLE2, POLR1D, PPFIBP1, PPP1R15A, PPP2CB, PRKCZ, PRMT1, PROM1, PSMC5, PSMD12, PUF60, RAB11FIP2, RAB25, RBP1, RBPMS, REEP5,
RGCC, RGS1, RHOB, RRBP1, RRP12, RRS1, RUBCNL, S100A14, S100A7, S100A9, SCN3A, SDC1, SDC2, SERPINI1, SH3TC1, SLC12A2, SLC25A13, SLC27A2, SLC27A3, SLC38A1, SLC5A6, SMC6, SORBS2, SOSTDC1, SPRED2,
SPRR3, SPRY1, SSR1, ST18, STAP2, STK26, SULF1, SVIL, SYBU, SYNCRIP, SYT1, TACC2, TAGLN, TBC1D31, TCF4, TENM1, TEX2, TGFB2, TIMM13, TIMP2, TIMP3, TLK2, TM4SF1, TMED10, TMEM185B,
TMEM45A, TNF, TNFRSF21, TOX, TP53BP1, TRAM1, TUBB6, TXNDC15, TYMS, URI1, WIF1, XPO4, YME1L1, ZBED2, ZFHX4, ZFPM2, ZIC1

Down-regulated or lower (245):
ABCA8, ABCC4, ABITRAM, ACAT2, ACKR3, ACSM3, ACTB, ADAM8, ADAT1, ADCY7, ADD3, ADO, ADRB2, AHNAK, ALAD, ANXA4, ANXA6, AOC1, APOL1, ARHGEF40, ARNT2, ARPC5L, ASRGL1, ATP10D, ATP6V1A,
ATP6V1G1, BAD, BEX3, BIRC3, BNIP3L, BRD3, BRD3OS, C4BPA, CA2, CAB39, CAMK2N1, CARD10, CASP8, CAV1, CAV2, CBFB, CCK, CD302, CD40, CDA, CDO1, CFD, CFH, CHN1, CHST1,
CIAPIN1, CLDN10, CLEC3B, CLTB, COL6A1, COL9A2, CP, CPOX, CPS1, CRYBG1, CSF2RB, CSNK1E, CST3, CST4, CSTB, CTNNAL1, CX3CR1, CYBA, CYP1B1, CYP26B1, DAPK1, DCAF10, DCUN1D4, DEFB1, DHDDS,
DMD, DMXL2, DPP8, DPYD, DSE, DYNLT1, ECPAS, EEF1A2, EIF5A, EPB41L4B, F3, FAM120A, FAM13B, FBXW2, FGFR2, FKBP4, FKTN, FNBP1, FOXC1, FTH1, G0S2, GALC, GALNT12, GAS6, GLUD1,
GNAQ, GOLGA8A, GOLGA8H, GOLM1, GPC3, GRB10, GRINA, GSTM3, GSTP1, HACD3, HAL, HINT1, HLA-DOB, HMG20B, HP, HSDL2, HTATIP2, IDH1, IFNGR2, IGF2BP3, IGFBP1, IGFBP4, IL13RA1, INSIG1, IRAK3,
ISCA1, ISG15, KLF10, KLHL9, KMO, KYNU, LGALS1, LITAF, LPAR1, LY75, MARCKS, MBOAT2, MFAP3L, MGLL, MICALL2, MMD, MMP1, MMP7, MOAP1, MPC1, MT1HL1, MTCH1, MYBL1, NCF2, NIT2,
NOTCH2NLA, NPL, NR2F2, NRN1, NTRK2, NUP43, OLFM1, OSBPL3, PAFAH1B1, PBLD, PCMT1, PCNP, PDE8A, PDZK1IP1, PFKL, PHF20, PLCB3, PLEKHB2, PLGRKT, PLTP, PODXL, POLE3, POSTN, PPIF, PPP1R1A,
PPP1R3C, PRC1, PRKACB, PRKD3, PRPF4, PSAT1, PSRC1, PTCH1, PTGS1, PYCARD, RAB9A, RABGAP1, RBM47, RFK, RHOF, RIDA, RMI1, RUNX3, RXRA, SALL1, SERPINA1, SERPINE2, SH3BGRL, SH3GLB2, SKAP2,
SLC25A36, SLC2A6, SLC31A2, SLC39A8, SLC3A1, SLC6A8, SNX3, SOD2, SORD, SPINK1, SPTLC1, SRGN, ST13, ST3GAL6, STEAP1, SUB1, SULT1C2, TARBP1, TBC1D9, TCEA2, TEX10, TFF3, TFPI, TIMP1, TJP2,
TM4SF4, TMBIM1, TMPRSS3, TNFAIP2, TRIM14, TSPAN8, TUT7, TXN, TXNIP, UBAC1, UBE2E3, UBE2G2, UBR7, USP33, VNN1, WFDC2, YPEL5, YTHDF1, ZDHHC7, ZNF185

Set: CKS2
